Organism: Homo sapiens
Source: Enrichr library Old CMAP
Set type: genes differentially expressed after treatment with a drug or compound
Resource: http://www.broadinstitute.org/cmap/

Up-regulated or higher (100):
- ABCA8 (ATP binding cassette subfamily A member 8)
- ABCG1 (ATP binding cassette subfamily G member 1)
- ACHE (acetylcholinesterase (Yt blood group))
- AMPH (amphiphysin)
- APOC1 (apolipoprotein C1)
- APOC4 (apolipoprotein C4)
- ATP1A2 (ATPase Na+/K+ transporting subunit alpha 2)
- BMP8A (bone morphogenetic protein 8a)
- BTF3P11 (basic transcription factor 3 pseudogene 11)
- CACNB4 (calcium voltage-gated channel auxiliary subunit beta 4)
- CAMK1G (calcium/calmodulin dependent protein kinase IG)
- CAMSAP1 (calmodulin regulated spectrin associated protein 1)
- CATSPERZ (catsper channel auxiliary subunit zeta)
- CHRNA3 (cholinergic receptor nicotinic alpha 3 subunit)
- CNGB3 (cyclic nucleotide gated channel subunit beta 3)
- COX6A2 (cytochrome c oxidase subunit 6A2)
- CST1 (cystatin SN)
- DDX28 (DEAD-box helicase 28)
- EDA (ectodysplasin A)
- ELAC2 (elaC ribonuclease Z 2)
- ELOA2 (elongin A2)
- ETS1 (ETS proto-oncogene 1, transcription factor)
- ETV1 (ETS variant transcription factor 1)
- FBRS (fibrosin)
- FOXP3 (forkhead box P3)
- FRK (fyn related Src family tyrosine kinase)
- GH1 (growth hormone 1)
- GPLD1 (glycosylphosphatidylinositol specific phospholipase D1)
- GPR135 (G protein-coupled receptor 135)
- GPR37L1 (G protein-coupled receptor 37 like 1)
- GRM4 (glutamate metabotropic receptor 4)
- GUCA2A (guanylate cyclase activator 2A)
- H1-3 (H1.3 linker histone, cluster member)
- H1-4 (H1.4 linker histone, cluster member)
- HDAC6 (histone deacetylase 6)
- HTR2A (5-hydroxytryptamine receptor 2A)
- IDUA (alpha-L-iduronidase)
- IGFBP7 (insulin like growth factor binding protein 7)
- JRK (Jrk helix-turn-helix protein)
- KANSL3 (KAT8 regulatory NSL complex subunit 3)
- KHSRP (KH-type splicing regulatory protein)
- LCOR (ligand dependent nuclear receptor corepressor)
- LOC100287387 (uncharacterized LOC100287387)
- LOC100289109
- LOC171220
- LOXL3 (lysyl oxidase like 3)
- LRP2 (LDL receptor related protein 2)
- MAP3K13 (mitogen-activated protein kinase kinase kinase 13)
- MAPK8IP1 (mitogen-activated protein kinase 8 interacting protein 1)
- MEG3 (maternally expressed 3)
- MGAT3 (beta-1,4-mannosyl-glycoprotein 4-beta-N-acetylglucosaminyltransferase)
- MRAS (muscle RAS oncogene homolog)
- MRTFA (myocardin related transcription factor A)
- MTMR7 (myotubularin related protein 7)
- MYLIP (myosin regulatory light chain interacting protein)
- MYOZ2 (myozenin 2)
- N4BP2L2 (NEDD4 binding protein 2 like 2)
- NAAA (N-acylethanolamine acid amidase)
- NMUR1 (neuromedin U receptor 1)
- NUP88 (nucleoporin 88)
- OR52A1 (olfactory receptor family 52 subfamily A member 1)
- PARP8 (poly(ADP-ribose) polymerase family member 8)
- PCDHA5 (protocadherin alpha 5)
- PCDHB11 (protocadherin beta 11)
- PDE10A (phosphodiesterase 10A)
- PDIA2 (protein disulfide isomerase family A member 2)
- PPP1R2C (PPP1R2 family member C)
- PRDM14 (PR/SET domain 14)
- PRMT2IP (PRMT2 interacting protein)
- PROX1 (prospero homeobox 1)
- PVR (PVR cell adhesion molecule)
- RAB5C (RAB5C, member RAS oncogene family)
- RB1 (RB transcriptional corepressor 1)
- RFXAP (regulatory factor X associated protein)
- RIMS2 (regulating synaptic membrane exocytosis 2)
- RNF6 (ring finger protein 6)
- RPGRIP1L (RPGRIP1 like)
- RUNX1 (RUNX family transcription factor 1)
- SCN11A (sodium voltage-gated channel alpha subunit 11)
- SCN2B (sodium voltage-gated channel beta subunit 2)
- SENP5 (SUMO specific peptidase 5)
- SERPINB3 (serpin family B member 3)
- SFTPD (surfactant protein D)
- SLC16A6 (solute carrier family 16 member 6)
- SMR3B (submaxillary gland androgen regulated protein 3B)
- SNCG (synuclein gamma)
- SNRPN (small nuclear ribonucleoprotein polypeptide N)
- SOX30 (SRY-box transcription factor 30)
- STX7 (syntaxin 7)
- SUSD5 (sushi domain containing 5)
- TDRD1 (tudor domain containing 1)
- TESPA1 (thymocyte expressed, positive selection associated 1)
- TEX15 (testis expressed 15, meiosis and synapsis associated)
- TFEB (transcription factor EB)
- TLE4 (TLE family member 4, transcriptional corepressor)
- TSKS (testis specific serine kinase substrate)
- TSPAN2 (tetraspanin 2)
- UBE3A (ubiquitin protein ligase E3A)
- ZNF155 (zinc finger protein 155)
- ZNF440 (zinc finger protein 440)

Down-regulated or lower (100):
ABCA3, ABTB2, ALS2CL, ANXA2P1, AP1B1, ARHGAP10, ARL14, ATG16L1, BAG4, BDNF, BTBD8, BTF3P12, CCDC198, CD79A, CDK3, CEL, CEP112, CLDN1, CNIH3, CNN1, CNTRL, CSGALNACT1, CTC1, CTDSP1, CYBRD1,
CYP27B1, CYP2R1, DDX31, DDX54, DEAF1, DGCR11, EGR2, EPHA4, ERAP2, FAM186A, FBXW12, FUZ, GABBR1, GLDC, GLS2, GRWD1, HCG4, HIVEP3, HOXA1, IL32, IRAK4, JUNB, KIAA0753, KMT5A, KRT8P12,
LAMC3, LOC100287025, LOC729806, MAST3, MCMBP, MEIS1, MITF, MN1, MTA2, NAG18, NINJ1, NME5, NOCT, NOL12, NOTCH1, NR3C2, OCA2, OPA3, ORAI3, PALMD, PARP16, PIK3R2, PITPNM1, PLD2, PRR15L,
PTK6, PUS1, R3HCC1L, RELB, RNF39, RPP25, SAP30L-AS1, SCML2, SDF2, SEC61A2, SH2D2A, SH3TC2, SLC68A1, SMPD2, SPRYD7, SPTBN2, SREBF2, TMEM132A, TMEM242, TTLL1, VEZT, YOD1, ZNF141, ZNF675, ZNF84

Set: lorglumide-4658
